Organism: Homo sapiens
Source: Harmonizome dataset LINCS L1000 CMAP Signatures of Differentially Expressed Genes for Small Molecules
Set type: small molecule perturbation
Association: gene-small molecule associations by differential expression of gene following small molecule perturbation
Measurement: gene expression by L1000 assay

Increased expression (33):
SPRR1A GALNT6 LDLR RPL37A CHI3L1 INSIG1 GPR37 IL4R NT5E RGS5 KRT6A KCTD12 CAST KRT16 FDPS IFI27 PSMD10 ATF3 CTSZ PCK1 MARCKS NRIP1 MSMO1 S100A2 KRT14
IFNAR1 RPS4Y1 KRT6B SPRR1B IER5 SQLE HMGCS1 CXCL14

Decreased expression (41):
- 1060P11.3
- ACP3 (acid phosphatase 3)
- ADH1B (alcohol dehydrogenase 1B (class I), beta polypeptide)
- AGR2 (anterior gradient 2, protein disulphide isomerase family member)
- ALDH1A1 (aldehyde dehydrogenase 1 family member A1)
- ANK3 (ankyrin 3)
- ATP2C1 (ATPase secretory pathway Ca2+ transporting 1)
- CD27 (CD27 molecule)
- COCH (cochlin)
- CRISP3 (cysteine rich secretory protein 3)
- CRK (CRK proto-oncogene, adaptor protein)
- CXCL12 (C-X-C motif chemokine ligand 12)
- CYP4B1 (cytochrome P450 family 4 subfamily B member 1)
- EGFL6 (EGF like domain multiple 6)
- EPCAM (epithelial cell adhesion molecule)
- FOSL1 (FOS like 1, AP-1 transcription factor subunit)
- GHR (growth hormone receptor)
- IGHM (immunoglobulin heavy constant mu)
- IGKV4-1 (immunoglobulin kappa variable 4-1)
- LCN2 (lipocalin 2)
- LGR5 (leucine rich repeat containing G protein-coupled receptor 5)
- LIMCH1 (LIM and calponin homology domains 1)
- LTF (lactotransferrin)
- NKG7 (natural killer cell granule protein 7)
- OLFM4 (olfactomedin 4)
- PFKFB3 (6-phosphofructo-2-kinase/fructose-2,6-biphosphatase 3)
- PHLDA1 (pleckstrin homology like domain family A member 1)
- PIK3R1 (phosphoinositide-3-kinase regulatory subunit 1)
- PLAC8 (placenta associated 8)
- PMP22 (peripheral myelin protein 22)
- POU2AF1 (POU class 2 homeobox associating factor 1)
- RAB31 (RAB31, member RAS oncogene family)
- RARRES1 (retinoic acid receptor responder 1)
- RTN1 (reticulon 1)
- SERPINA3 (serpin family A member 3)
- SFTPA2 (surfactant protein A2)
- SFTPB (surfactant protein B)
- SFTPD (surfactant protein D)
- TCL1A (TCL1 family AKT coactivator A)
- TCN1 (transcobalamin 1)
- UCHL1 (ubiquitin C-terminal hydrolase L1)

Gene list: BRD-A07932845_Methiothepin maleate_MCF7_6.0_h_10.0_um
